Organism: Mus musculus
Source: Enrichr library RummaGEO DrugPerturbations 2025
Set type: genes differentially expressed after treatment with a drug or compound
Resource: https://rummageo.com/

Up-regulated or higher (1402):
Pnpla7, Slc38a2, Msrb1, Ece1, Ppm1h, Galnt3, Calr, Rab20, Reep3, Tmem47, Bltp3b, Prtn3, Sec31a, Fuca1, Pbxip1, Tnfsf14, Pigt, Tpst1, Capg, Trpc4ap, Ostm1, Samhd1, Arid3a, Pnpla2, Tpd52,
C1galt1c1, Cdk2ap2, Armc8, Cpd, Ikzf1, Mtus1, Mroh1, Hs1bp3, Bdh1, Fhod1, S100a1, Gsdmd, Anxa6, Prss57, Mettl9, Rps6ka4, Slc52a3, Zc3h12d, Pik3ip1, Ncstn, Rph3a, Cd84, Ptk2, Rab17, Acbd5,
Galnt4, Susd1, Anxa5, Pou2f2, Atraid, Dtx3l, Map4k5, Gdf11, Trem1, Fam107b, Cp, Acot9, Adipor1, Ccdc97, Agpat3, Maged1, Lhfpl1, Tnip1, Sting1, Mapk4, Gusb, Pxk, Lta4h, Snx6, Nrg4,
Glipr2, Scamp2, Epx, Glipr1, Cenpb, Lamp1, Isg20, Acaa2, Trim14, Phyh, Adcy7, Nfkbid, Acp5, Tifab, Pmm2, B3gnt2, Bmp2k, Emilin1, Cops3, Map4k4, Msra, Cldn15, Chn2, Add3, Creg1,
Enpp4, Evi2a, Dpp3, Il2rg, Tmem250, Gla, Glt1d1, Fgd4, Snapin, Slc39a4, Prkcb, Naga, Dcun1d3, Myo1d, Sirpa, Atp8b4, Ada, Pgap2, Galk2, Smarca2, Btla, Prcp, Man2b1, Miga1, Rufy1,
Tmem156, Slc2a6, Amot, Kctd20, Entrep3, Casp8, Chpf2, Gm2a, Col11a2, Ptpn1, Hspa5, Sipa1, Leprot, Xdh, Sord, Tmc4, Sash1, Fgd2, Mtf1, Slc7a7, Il1rl2, Dazap2, Fcer1g, Vgll4, Rps6ka3, Ttc7,
Sp100, Icam1, Plac8, Tecpr1, Gatm, Rgs2, Wwp2, Evl, Derl1, Lgals3bp, Slc26a11, Igf1, Tnfrsf1a, Rgs19, Sort1, Hexa, Lgalsl, Atrnl1, Pde7a, Aldh1l1, Txndc16, Manba, Mfsd1, Mppe1, Ints12,
Fads6, Usb1, Scamp1, Fam20a, Lsm6, Kcnk13, Lrig1, Zfp57, Gas2, Cd300lb, Ldlrap1, Trim6, Pnp, Cd63, Ramp1, Man1c1, Sytl1, Mapk3, Rab31, Dnajb11, Rab19, Mbtps2, Zfp516, Fam135b, B3gnt8,
Abcd1, Mmp12, Sqor, Sncaip, Stambpl1, Atg101, Sox4, Acsl1, Fmnl1, Btd, Sft2d2, Dmxl2, Tmem42, Hps4, Il6st, Prss16, Peli2, Rasgrp2, Nlrx1, Irf5, Lgals1, Cpeb4, Trh, Atp6v1b2, Prkcd,
Tor1aip1, Skic3, Vps26c, Grk2, Asah2, Sigirr, Psap, Abcc2, Abhd14b, Lbh, Cacna2d2, Prdm2, Pitpnm1, Prkcz, Cdkn2d, Chst12, Gsr, Mgat4a, Zfp36, Syt8, Ugp2, Parvg, Nrp1, Hopx, Hbp1,
Sdf2l1, Ldlrad3, Frrs1, Ccdc180, Cmtm3, Plgrkt, Atp6v0c, Calu, Coro7, Mtm1, C5ar1, Cntnap1, Elovl7, Sirt2, Ccl24, Os9, Aoah, Arhgdib, Irf8, Ptprj, Vrk3, Pigs, Psmb8, Abr, Pou6f1,
Septin10, Antxr2, Stk24, Hsd17b11, Abcc3, Pik3cb, Pcdha6, Lyl1, Ggct, Npc2, Asap2, Scly, Parp14, Ppm1f, Mpnd, Celf2, Fut7, Lpgat1, Lpin1, Adgrl4, Adam15, Pelo, Tmem108, Srr, Prkag2,
Vegfa, Degs1, Dap, Lasp1, Myoz1, Tbc1d2b, Far1, Csf3r, Stap2, Tspan14, Nub1, Agap2, Arl8b, Gpcpd1, Nudt4, Tlr8, Pcdha8, Nrros, Birc2, Mag, Insl6, Vav1, Limd2, Creb3, Csf1,
Ass1, Abhd2, Rassf4, Tmem229b, Rab27a, Ube2l6, Adck2, Aga, Itpripl1, Vash2, Dnajc10, Agtrap, Was, Patl2, Snx20, Kctd17, Hif1a, Tpgs2, Rhbdf2, Kcnj2, Ptgs2, Rbfox2, Ubtd1, Themis2, Spg21,
Slc25a12, Rnasel, Ablim1, Rps6ka1, Tinagl1, Il18, Pag1, Myo1f, Rasd1, Osbpl9, Psmb10, Arhgef3, Nedd9, Tyrobp, Htr2a, Bcl3, Aldh1a3, Casp6, Exoc2, Dennd3, Myo15b, Sestd1, Plau, Tmem268, Mogat2,
Bcl2l11, Camta1, Ltbr, Hltf, Susd3, Gda, Dmkn, Gfi1, Gpx3, Plekhb2, Rab7b, Gorasp1, Scarb2, Litaf, Rogdi, Ptgr1, St6gal1, Snrk, Siae, Rhog, Slpi, Srxn1, Gpr150, Cd14, Zfyve1,
Acsf2, Dok2, Il6ra, Arsb, Atp13a2, Pstpip1, Cyba, HLA-DOA, Matk, Nudt19, Vps28, Cebpa, Erp29, Sla, Plaur, Zc4h2, Ostf1, Stx8, Irf1, Mid1ip1, Atp11b, Pcdhgc3, Pdk3, Adss1, Ambp,
Lamtor2, Otos, Fbxw4, Trp53inp1, Fam168b, Itga6, Arpin, Tmem141, Alox5ap, Ermp1, Usp25, Llgl2, Ikbke, Ampd3, Mief2, Ripk2, Ctnnbl1, Tnfaip2, Casp7, Adipor2, Tor1b, Idua, Prr13, Ift172, Dbx2,
Pcdh17, Pld4, Tlr6, Mfge8, Aldh3b1, Stt3b, Rac1, Atp6ap1, Phf19, Retreg1, Gna12, Ankrd44, Tmem50b, Map4, Trip6, Nadk, Cd68, Sidt2, Gca, Rgs3, Arrb2, Rinl, Ehd1, Efhd2, Rassf5,
Hrh2, Tcirg1, Sfxn3, Sbno2, Nucb1, B2m, Ccpg1, Ubash3a, Clec12a, Ptpn6, Csf1r, Dgat1, Kdm7a, Bace1, Aldh2, Rilpl2, Pgk1, Fam20c, Pik3ap1, Dsel, P2rx1, Tnfsf9, Zeb2, Pim2, Zdhhc7,
Mgat1, Dhx58, Trappc10, Tapbp, Smim24, Asdurf, Hoxb3, Ugdh, Apbb1ip, Pygl, Efr3a, B4galt5, Ipcef1, Dynlt5, Usp44, Kcng2, Vsir, AU040320, Acot7, Dnajc3, Copb2, Gmip, Cblb, Slc38a7, Ctbs,
Ralb, Rab3gap2, Grina, Atp6v1a, Gnai3, Ubl3, Trpv2, Tspoap1, Snx12, St3gal2, Babam1, Gnpda1, Dgkg, Ctss, Nucb2, Svbp, Net1, Lst1, Parl, Hspbp1, Cttnbp2, Lrrc25, Lat2, Tlr7, Sdc1,
Gng10, Mocos, Mbnl3, Tnfaip8l2, Slc66a3, Ago4, Rxra, Selenop, Camkk1, Fam114a1, Dhdds, Tmsb10, Cnn2, Ccdc22, Micu1, Stx11, Rasgrp3, Ptgir, Gtsf1l, Stard8, Rab6a, Cacfd1, Lmbr1l, Enpp5, Pi16,
Pgd, Slc37a3, Zbed3, Cyb5a, Map4k2, Gck, Diaph2, Tmx4, Tnfaip1, Sgpl1, Grk5, Myl12b, H6pd, Abhd5, Trim46, Tbc1d8, Hebp1, Unc13c, Pik3cd, Fam167b, Stk26, Ubald2, Uqcrb, Polm, Fhip1a, Abcg1,
Pik3cg, Clec5a, Cfp, Six1, Snx2, Lats2, Slc35a5, Hsd3b7, Rab11fip4, Cxcr4, Zfp36l1, Sgsh, Ccdc69, Apobr, Bmf, Mlkl, Prdx5, Pdia3, Colgalt1, Arl11, Otulinl, Sgms2, Jak1, Fxyd7, Zfp287,
Rnf157, Lsp1, Dok3, F9, Hsdl2, Leprotl1, Scpep1, Lin28a, Sesn3, Carns1, Iqsec1, Nrep, Pnkp, Ccdc125, Lynx1, Mpzl1, Ift46, Dnase2a, Mapk7, Dennd1c, Osbpl2, Slc16a7, Itpripl2, Mcfd2, Rnf125,
Phactr2, Cpne3, Gltp, F10, Pdia4, Afm, Tifa, Gmfg, Vps18, Lpcat1, Irak4, Pcyox1l, Evi2b, Hpgds, Mgst3, Tpst2, Cdc42bpb, Ehd4, Serinc3, Rhoj, Khk, Dbi, Galnt9, Marchf2, Rgs8,
Trem2, Igfbp4, Aph1b, Hcls1, Nlrc4, Cd200r1, Fnip1, Ppfibp1, Cdk18, Cd53, Mdh1, Bin3, Pde8a, Tcp11l1, Slc67a2, Myadm, Usp3, Abcd2, Akr1b1, Gba1, Plekhf1, Pafah2, Selenom, Snx9, Nudt8,
Nagk, Thy1, E2f2, Anxa3, B4galt1, Rnase4, Xbp1, Gpsm3, Flad1, Spring1, Ptprc, Tmcc3, Nlrc5, Pld1, Sema4a, Snapc5, Fxyd1, Plekha6, Pdlim2, Tnfrsf8, Gclm, Lpcat2, Cstb, Ccn3, Nrg1,
Plcb2, Dock1, Mcemp1, Rac2, Nfam1, Syt11, Becn1, Plekhm1, Nt5e, Plekha8, Tmem40, Plin2, Myo7a, Fgl2, Lrrc20, Mip, Ly9, Limk1, Cd28, Neurl1a, Tmem79, Qsox1, Ifnar2, Eepd1, Ykt6,
Dnmt3l, Esyt1, Stx6, Elovl5, Lima1, Plekha2, Mtfr2, Snap47, Uba7, Slc25a44, Pik3r5, Rsu1, Mapk1, Galc, Man1a, Iqsec2, Sgpp1, Il16, Ckb, Myl10, Il1r2, Wdr81, Mmp8, Rsbn1, Ptk2b,
Vdr, FTL, Rell1, Timp2, Mvp, Cebpe, Cd37, Ndufa8, Lnx2, Tlr4, Ptafr, Septin9, Gabarapl1, Tmsb4x, Ap5z1, Pla2g4a, Cpq, Ets1, Dhrs3, Sh3bp5, Card6, Fxyd5, Stx7, Sys1, G6pdx,
Rhou, Fermt3, Pacc1, Tspan32, Mapkapk3, Stom, Ikbip, Septin8, Sh3tc1, Camk1g, Cd38, Plekhh2, Synj2, Nmrk1, Ikzf3, Acad8, Nfe2, Ptpn21, Stat1, Ifi35, Pim1, Mtmr4, Calm1, Gns, Mpz,
Aco1, Lipa, Dgka, Adgre5, Arhgap4, Napsa, P4hb, APOBEC3H, Cisd1, Yipf1, Sdcbp, Cd44, Ptpn18, Ccdc80, Arrdc4, Maf, Ethe1, Grn, Slc8b1, Gapt, Etv6, Lgals3, Fes, Slc35c1, Cpne2,
Cnst, Card19, Edem1, Nckipsd, Lamb3, Hvcn1, Heg1, Pitpna, Ptprt, Mindy1, Snap29, Rdh12, Tmem98, Laptm5, Slc26a1, Tcf7l2, Gadd45a, Secisbp2l, Chst1, Arhgap9, B4galnt1, Cant1, Olr1, Echs1, Mapk13,
Nqo2, Gpr65, Lrrc61, Mtmr3, Mgst1, Atf6b, Orai1, Lcn2, Mapkapk2, Josd2, Bcl2l14, Coro1a, Zfp710, Lpxn, Rab5c, Dusp22, Cd52, Sel1l, Apobec1, C2cd2l, Clec4d, Galnt12, Tbc1d2, Tbc1d10c, Spi1,
Dcaf8, Ppp1r18, Clec7a, Fzd3, Soat1, Cyrib, Cerk, Btbd3, Jup, Nkiras2, Tbc1d20, Pnpo, Slc35e1, Glrx, Mbnl2, Palm, Adgb, Rgl1, Slc8a1, Azin2, Arpc3, Rab8b, Ifngr1, Gabarap, Slc25a45,
Tulp4, Hgf, Esd, Abhd6, Map3k3, Rbm20, Elmod3, Acta2, Uap1l1, Abca7, Tmem38b, Tfec, Sergef, P2rx3, Daglb, Tbcel, Mavs, Lrch1, Megf9, Sulf2, Lrch3, Pcyox1, Cmpk2, Nebl, Snx18,
Itgb2, Irf9, Arhgap15, Entpd1, Fuca2, Htatip2, Ube2d1, Pgam1, Clcn3, Acox3, Lcp2, Camsap2, Ncf1, Elmo1, Itgam, Pdik1l, Tm7sf3, Gng2, Ap5b1, Mr1, Glb1, Depdc1b, Ap5s1, St7, Rnf217,
Sh3kbp1, B4galt6, Rspo1, Arl6ip1, Psme2, Elf1, Arel1, Aebp1, Ebp, Vim, Adam9, Kremen1, Irak3, Gramd1b, Samd9l, Shoc2, Milr1, Surf4, Cish, Anxa11, Slc44a2, Qrfp, Igsf6, Ptgs1, Sptlc2,
Hoxb4, Dgat2, Atg7, Prkacb, IFI27L2, Elane, Lamtor4, Map2k4, Mansc1, Man2a1, Bin1, Gosr1, Dgkd, Lman2, Zbtb44, Aplp2, Padi4, Plp2, Itgb5, Ivd, Slc48a1, Golga7, Ctnna1, Fam110c, Dpysl2,
Gpr160, Fam89b, Arhgap19, Pcmtd1, Adgrg3, Prex1, Wls, Rgcc, Ptpre, Osbp, Rapgef4, Ccng2, Mpo, Nherf1, Ctsd, Rgsl1, Swap70, Dio2, Dab1, Pglyrp1, Shisa5, Rab32, Hnmt, Wipf1, Cyfip1,
Slc2a3, Rcsd1, Dixdc1, Slc27a1, Arhgef11, Ythdf2, Arhgef18, Ripk1, Trim68, Rab23, Eif4e3, Tmem82, Slc12a6, Cd24a, Zbtb7b, Ywhah, Myo3b, Brip1, Ccl2, Hpgd, Unc93b1, Prrc1, Gsto1, Erap1, Decr2,
Nat8l, Tmem185a, Msn, Mmp19, Rab11fip3, Agfg1, As3mt, Tnfsf13, Ccm2l, Pon3, Adrb2, Ifit2, Pkib, Plxdc1, Cass4, Cd33, Klf3, Tmbim6, Mtmr1, Fam3c, Ssh3, Atp6v1g1, Plekho1, Mrtfa, Rap1gap2,
Trim21, Lpl, Rin3, Dennd11, Cmtm6, Plppr3, Arhgap27, Ncoa7, Rcbtb1, Bmx, Map3k1, Mzf1, Cnn3, Ctsz, Ldaf1, Atp6v0a1, Ifih1, Scp2, Sppl2a, Gak, Tnfsf13b, App, Ldah, Pik3r6, Fam234a,
Pkn1, Pak1, Ggta1, Arhgap17, Ifngr2, Galnt11, Ccm2, Bambi, Hal, Tmc8, Bak1, Ttc38, Hpse, Cyth1, Cytip, Cln8, Ehbp1, Pstpip2, Dstn, Wfs1, Flot2, Arf1, Hp, Tor4a, Ing3, Il33, Slc15a3,
Acox1, Ucp2, Ero1b, Espnl, Ifi30, Tnfrsf21, Sec24d, Cd74, Pak3, Por, Slc18a1, Adam10, Smpdl3a, Ppp6r1, Chdh, Hk3, Rasa2, Rapsn, Mfsd6, Ctsa, Dgki, Tapt1, Nim1k, Clcn4, Lyn,
Klhl5, Irag2, Ccdc32, KIAA0040, Cd300lf, Clstn1, Trim26, Ppdpf, Slc66a2, Tlr2, Lrrk2, Osbpl8, Arhgef6, Aldoc, Anxa2, Colec12, Abhd4, Rhobtb2, Nfe2l2, Tbxas1, Twf2, Ffar2, Ttc21b, Ninj1, Ppp2cb,
Ppp2r5c, Cfap57, Emilin2, Hmox2, Ctsg, Tbrg1, Mras, Lpar6, Fndc3b, Irf7, Vasp, Col4a2, Aldh1b1, Slc11a1, Pdcd4, Map3k20, Pld2, M6pr, Rnh1, Slco4a1, Ncf4, Klf5, Jak2, Psmb9, Rassf2,
Plekho2, Pxn, Cdkn1c, Ccz1, Tgfbr2, Prkaa1, Scarf1, Ebi3, Fkbp14, Mgst2, Rassf3, Npl, Coro1b, Mefv, Chst15, Fgd6, Gas7, Gngt2, Tagap, Hsd17b14, Ccdc85a, Aak1, Mob3b, Stk17b, Kalrn,
Ripor2, Thsd1, Jade2, Galns, Mboat1, Zfp518a, Itsn1, Smim14, Fhl3, Fbxo31, Paip2b, Icam2, Phc2, Mitf, Acss1, Panx1, Sema4c, Cd82, Arpc2, Wdfy2, Nacc2, Ctps2, Ttc12, Fnbp1l, Gpr132,
Tmod3, Ppp3ca, Arhgap45, Itm2c, Xtbd1, Prox2, Sharpin, Il10ra, Emp3, Sltm, Spaca9, Macir, Tcf19, Glul, Pls3, Rybp, St14, Nod1, Sirt3, Dedd2, Slc35d2, Cd47, Tcn2, Ctsb, Akap12,
Uck2, Fam89a, Plxnd1, Bcat2, Cap1, Iffo2, Cask, Sir2l1, Taldo1, Itm2b, Plin3, Idh1, B3gnt3, Spink2, Oxr1, Kcnh7, Stx2, Ppp1r21, Spata13, Slc17a9, N4bp2l1, Rusc1, Mpp1, Lbp, Rnd1,
Parp10, Kctd1, Sorcs2, Micall2, Chp1, Lhpp, Retreg3, Tmem273, Cd276, Rp2, Dock9, Ppp2r5a, Glmp, Eeig1, Wdr41, Pomgnt2, Tmem260, Entpd7, Mkrn1, Eefsec, Myo1g, Tmem154, Polr3c, Stim2, Alas1,
Tnfrsf13b, Renbp, Fut4, Rasal3, Exoc6b, Map1lc3b, Il10rb, Tuba1a, Rbpj, Cnppd1, Tmem150b, Smap2, Trafd1, Sell, Limk2, Sem1, Akna, Slc35b4, S100a11, Naglu, Lrrc75a, Hsd11b1, Acy1, Anxa1, S100a6,
Myd88, Selenon, Nceh1, Sun2, Clptm1l, Arpc1b, Fut8, Cndp2, Ly6e, Lmo1, Capn1, Cd274, Sipa1l2, Nrg2, Crot, Comt, Vcan, Zfp637, Pram1, Btk, Amz1, Atp6v1c1, Myh7b

Down-regulated or lower (877):
Serpinb7 Atp9a Zmynd11 Tshz1 Adgrg6 Arfrp1 Plekha5 B4galt4 Rai14 Tle3 Fn3krp Zbtb35 Ngly1 Josd1 Haus7 Dnal1 Btbd1 Cracd Zdhhc23 Pkn2 Smc5 Rnf2 Hdgf Ptprk Rfx3
Samd1 Vkorc1l1 Kansl1l Plekhg5 Lypd6b Emg1 Rbm39 Fcer1a Polr2c Ensa Dis3 Zmym3 Fubp1 Ccdc137 Npm1 Lipt2 Atp6v1d Leo1 Fktn Hmga2 Tmem9 Vangl1 Msh2 Ddit3 Nup153
Klhl30 Chst11 Zranb2 Mrto4 Tsc22d1 Tnik Hacd2 Mrpl12 Wdr75 Ppm1e Srm Bmi1 Nalf1 Kras Brinp1 Basp1 Auts2 Mad2l1 Hspa4l Pyroxd2 Lztfl1 Denr Btaf1 Tmem151b Spin4
Ewsr1 Rabgap1 Golm2 Arfgef3 Mrpl50 Cma1 Rcc1l Cavin1 Rcor2 Cd27 Rnaseh2a Pip4k2a Rab12 Ust Mlf2 Higd1a Lamtor3 Cibar1 Nap1l4 Dtl Suv39h1 Eif3e ZNF408 Gnai1 Zfp687
Bmpr2 Cps1 Spred1 Dynll2 Crk Strn4 Ppp1r12b Phlpp1 Myo18b Trmt10a Zbtb16 Plcg1 Cercam Srprb Pabpc4 Rerg Plcxd1 Zfp422 Hoxa5 Mbtd1 Ybx3 Fads1 Mogs Capn5 Meis2
Tie1 Adamts3 Hnrnpa2b1 Sinhcaf Lpar2 Rcc2 Ndnf Nifk Ttyh2 Cdh3 Nop10 Hspa4 Aldh16a1 Pitrm1 Slc35d3 Stip1 Flrt2 Banf1 Timm9 Atf2 Mcm2 Dnajc1 Srsf7 Ptp4a3 Epha7
Alyref Ccdc25 Ltk Rbbp8 Ube3c Rnf168 Stk39 Miip Atp5f1b Nup85 Wdr46 Hmgb3 Bend3 Cmtm4 Cdc37 Nab2 Msl1 Iqgap2 Arhgef17 Zzz3 Aplp1 Adgra3 Ddx4 Naf1 Cxxc5
Rcn1 Usp48 Hook2 Tjp1 Syt5 Ccdc85c Cand1 Adgrg2 Ccar1 Abl2 Zfp41 Tsr2 Erlin2 Nphp1 Slc9a9 Lvrn Grwd1 Ntn4 Phlpp2 Nrgn Hycc1 Rps6ka2 Dtna Inka2 Myb
Nle1 Phka2 Eif4e Pogk Zfp703 Ppp1r13b Rtl5 Twnk Rab40b Ms4a2 Tnfaip6 Cdk16 Tnfsf4 Zfp91 Ccnt2 Focad Maff Map7 Inppl1 Etnk1 Mark3 Runx2 Prelid2 Gmpr Slc12a2
Dysf Itln1 Ilf3 Ilf2 Nfx1 Kdm1a Ruvbl1 Flt3 Ptprcap Armcx1 Ubr7 Trp53i11 Snrpd1 Hinfp Gtf3c4 Smurf2 Timm50 Prcc Kif7 Sub1 Nmnat2 Fam133b Actl6a Cyc1 Srd5a1
Rdh11 Iah1 Mllt3 Il12rb2 Gask1b Hnrnpk Yy1 Ppif Ctcf Lyrm4 Nbn Clcn6 Ahcy Dnajc21 Cry1 Socs4 Vangl2 Bcl2 Mboat2 Fbl Hnrnpd Mrpl49 Ddx21 St3gal1 Hmgcs1
Pcbp4 Cdc14b Apex1 Inka1 Wdr77 Hoxa6 Pde11a Anp32e Fbxo45 Kif26b Rfc5 Exosc8 Erich2 Rif1 Senp6 Slc16a1 Chchd4 Nat10 Pnn Twist1 Snu13 Grik5 Cacybp Cxxc1 Hdlbp
Kcnk5 Ptcd3 Uhrf1 Rgs12 Rabgap1l Hdac2 Prrt1 Lrrfip2 Aldh6a1 Dapp1 Rbpms2 Cdv3 Cyp51 Ak4 Epm2aip1 Arhgap33 Stard7 Aebp2 Ninl Macroh2a2 Clns1a Larp7 Plppr2 Nelfb Lpar1
Noc4l Smad1 Samd14 Sh3bgrl2 Cdkn1a Mrpl17 Zfp1 Prtg Sox12 Cul7 Wdfy1 Spire1 Csgalnact1 Glt8d1 Tmem41b Jade3 Ppan Ndufs7 Cd320 Ankrd33b Dlg3 Tomm5 Ctnnb1 Slc45a3 Hgh1
Lrr1 Bcl7c Hmgn1 ZNF446 Nbea Clic5 Slc1a4 Slc39a10 Zfp664 Eml4 Ston2 C2cd5 Htra3 Slain1 Ramp3 Csnk1e Epb41l5 Qtrt1 Mthfd1 Dmwd Cd34 Gcsh Cfap20dc Cnot6 Zmat3
Pmpcb Kit Etnk2 Dact1 Rrs1 Enkd1 Ctxn1 Tcerg1 Irs2 Smad5 Glis2 Depp1 Fam174b Phf10 Psmc5 Endov Dcaf15 Tmem39b Gsn Fubp3 Cops3 Hs3st5 Ints10 Prph Blm
Cdc34 Shfl Upk1b Epcam Dgcr8 Luc7l2 Rangrf Nap1l1 Dstyk Rrp8 Dazap1 B4galnt3 Frem2 Cdh9 U2af1 Per2 Fkbp10 Tpd52l2 Icmt Drg1 Smyd2 Hax1 Ro60 Perp Slc35f2
Dcakd Mcm7 Zfp503 Zfp280d Rps6kb2 Rprm Abcb10 Il9r Cand2 Las1l Arhgap35 Fam32a Katnb1 Shq1 Prmt3 Ddah2 Cops7a Polr1c Itm2a Npm3 Lmnb1 Slc22a17 Myo1e Myo1c Rhoc Stag3
Mat2a Polr2m Ahdc1 Rraga Dag1 Tgm2 Rpl5 Ahctf1 Fpgs Cox7c Dnajc9 Ezr Epdr1 Trim35 Nob1 Slc7a8 Nadk2 Cdk10 Ssx2ip Bcl7a Surf2 Shank3 Tgif2 Ppa1 Kdm4b
Csnk2a1 Cct5 Ubtf Padi3 Xpc Pgrmc2 Gulp1 Pdgfb Eno2 Large2 Unc119b Tmem64 Cars1 Fzd5 Tinf2 Exo1 Vldlr Xpot Larp1b Dok7 Ttc3 Olfm3 Serpinf1 Nsdhl Ttc8
Msi2 Pla2g6 Htr1b Arhgap28 F2rl3 Cdk17 Syde2 Pip5k1b Nckap1 Tshz2 Impact Nxf1 Dip2c Ca2 Rsad2 Akap8 Marveld1 Plek Sdad1 Cep170 Pbx2 Chchd3 Mindy2 Tfap2c Far2
Tmem39a Parp2 Pcdh9 Ccna2 Ca8 Tmem121 Fbxl12 Iars2 Farsa Jag2 Bex3 Tns1 Rbbp4 Srsf6 Cct3 Lrfn1 Wdr43 Tbrg4 Aqp1 Rsl24d1 Klc2 Dach1 Ptgis Dmtf1 Bend4
Ppp4r4 Pip5k1a C1qtnf6 Map3k7 Sgcb Cdc42bpa Plcb3 Traf4 Nhlrc2 Skp2 Hspd1 Cdk2ap1 Snrnp40 Psat1 Spata18 Hmgn3 Lamc1 Pcyt1a Adgra2 Atp5f1a Col4a1 Twsg1 Mtap Nop58 Uba2
Ccdc186 Ipo9 Kank2 Arih2 Senp3 Ezh2 Ltbp1 Tspan13 Tyms Tro Speg Lemd2 Cdk4 Ak1 Slc7a6 Slc16a10 Pltp Gata2 Klhl7 Rpa2 Adcy6 Dspp Brpf3 Col13a1 Xpo4
Mtdh Adat1 Hlf Bcl2l13 Msto1 Spns2 Scara3 Slc29a1 Fam171a1 Tom1l1 Pou2f1 Rrp9 Smoc2 Myct1 Fancb Celf1 Snrpb Thbd Cep78 Erf Klc3 Inafm1 Dnajb2 Dusp2 Ipo4
Gpc1 Ints2 Opa3 Pim3 H1f10 Afap1l1 ZNF324 Ltbp3 Rbx1 Cdc23 Rab38 Rhobtb3 Mad2l2 Tnfrsf25 Akt3 Fads2 Als2 Otud4 Hspa12b Alkbh7 Mast2 Jmjd6 Zmynd19 Ddx51 Lrp1
Ormdl3 Trim28 Trib2 Smarcd1 Repin1 Ctps1 Jade1 Lratd1 Tspan4 Wdr45b Pfdn4 Cep44 Maoa Sh3pxd2a Emc8 Nuak1 Spry2 Prpf19 Bcar3 Pex6 Ddit4 Mcub Cbx1 Dmpk Mthfd2
Rundc3b Celf5 Maml3 Nol7 Hnrnpdl Ccnb1 Cdkl5 Homer2 Ddx17 Stat5a Dnmt3a Hccs Pds5b Mex3c Nefh Fbxo3 Rasal2 Cd55 Pou3f2 Mrps5 Cpsf4 Casc3 Ube2e2 Il31ra Lzts2
Wdr36 EIF2S3 Sfmbt2 Zfp704 Matn1 Phlda3 Alg2 Pgrmc1 Rabl6 Podnl1 Ranbp17 Nop56 Ruvbl2 Tcf3 Cdyl Ipo11 Nabp1 Zfp521 Rfxap Prmt1 Dkc1 Ddx1 Actr1b Rab4a Snx24
Rnf150 Mapk1ip1l Rmnd5a Mex3a P3h3 Ppp1r15a Slc22a3 Entrep1 Rassf8 Hes1 Brd3 Pakap Rabggtb Garem1 Pop5 Lgals9 Ptgr3 Cntnap3 Sppl3 Cops4 Bnip3l Gp1bb Ahi1 Tmem276 Dvl1
Capn10 Cd151 Ano3 C1qbp Tomm70a Pebp1 Exosc2 Syngr1 Rasl10a Clnk Gkap1 Tet1 Flt1 Slc29a2 Ubl4a Rcc1 Tef Mcm4 Dcaf12 Aen Uspl1 Atp10a Thop1 Mospd2 Alox5
Epcip Slc41a2 Tra2a Hnrnpl Adgrl1 Gch1 Polr3h Sart3 Psd3 Stap1 Pex5 Satb1 Thsd7a Pus7 Gnl3 Pcbd1 Prxl2a Cdh2 Zfp827 Nhlrc1 Cox6b2 Igfbp7 Itk Mdm4 Hspa14
Irak1 Adgrg1 Plxdc2 Ubxn1 Etfbkmt Pkn3 Ncbp1 Vps54 Ssrp1 Nt5c3b Shmt1 Pitpnm2 Abhd17b Celsr2 Lama5 Evi5l Suv39h2 Cyb5b Cdkn2aip Khdrbs3 Nhsl1 Asxl3 Tnni1 Tdrd5 Chd1
Smpd4 Klhl22 Dbn1 Sar1a Mtf2 Zc3h14 Pard3 Foxk2 Bod1 Appbp2 Gfpt2 Timm29 Gata1 Mef2c Gfpt1 Stoml2 Myo16 Gstt1 Ilkap Phb2 Me1 Zfp512b Syce2 Cnbp Fance
Otub2 Ttll4 Hspa2 Kifbp Poldip2 Gna11 Elf2 Mapk8ip1 Gps1 Tanc1 Tal1 Spats2 Impdh2 Areg Abhd18 Dcaf6 Heatr3 Eef2k Pawr Jmy Oxct1 Tbc1d12 Kcnh2 Rag2 Abl1
Hspe1

Gene set: GSE110178 1 V 6 TRANYLCYPROMINE MOUSE
Study: GSE110178
